Organism: Homo sapiens
Source: Enrichr library LINCS L1000 Chem Pert
Set type: genes differentially expressed after treatment with a drug or compound
Resource: https://clue.io/

Up-regulated or higher (97):
CALU, DTL, KLHL27, MPC2, RELB, APLNR, NR0B2, HUNK, MIA2, TFDP1, FOXC2, CCNA2, ABR, NREP, TBC1D1, LAP3, PRRC2C, DKFZP434A062, ERAP1, ADCYAP1, IGHM, AKAP8L, CASP1, BAX, AURKA,
ACHE, HSP90B1, COL4A3, XK, WFDC8, AASS, DICER1, KLHL21, ARHGAP35, WASHC4, NR0B1, AGRN, AMIGO2, PTK2B, SYNGR3, CYLD, CYP2E1, ADAMTS7, ERLIN1, CNMD, CREB1, ARHGAP12, PKP3, DCUN1D4, FRMPD4,
ENSA, HSPH1, DMWD, CEP104, CYP2D6, KIRREL1, CAPRIN1, ITGA4, NR3C1, FBXL12, CFH, NRXN3, APOC1, ERG, TAF4, NUDT21, ZNF586, PPM1H, ABCA5, CCL25, IRS4, HIGD1B, BDH2, CLU, CMAS,
AGO2, TJAP1, FOXM1, MELK, MSX1, CRBN, FGFR3, NTRK2, ABCA6, EN1, GTF2H3, NRL, JAG2, TAFAZZIN, CEP68, CNDP2, MAPRE3, LIN7A, MPZL1, MTF2, HACL2, ANKRD26

Down-regulated or lower (84):
ABLIM1, ADCY2, ALG6, API5, ARHGAP35, ARL4D, ARL6IP4, ASF1B, ASMT, ATF4, ATP5PO, ATP9A, ATXN7L1, BCL7A, BHLHE40, BNIP3L, CA4, CALM1, CALML5, CAMK2A, CAPNS1, CAPRIN1, CCN2, CDK10, CDK6,
CEP57, CHMP6, CHN2, CLPTM1, COBLL1, COG7, CPNE6, CTNNA1, DCAF8, DLGAP1, DNPH1, DPP6, EIF2B1, EPB41L2, ERP44, EVC, FAM13A, FBN1, FBXO9, FGA, FMO3, GABRE, HDAC6, HS3ST1, HSPA13,
ICAM3, ICOS, IDH1, KCNK7, LINC00652, LOC100499177, LPGAT1, LRRC15, MBNL1, NET1, NRAS, PIK3C3, PPP2R3C, RAI14, RTN2, RXYLT1, SEC22B, SESN1, SKP1, SMNDC1, TMEM97, TNFRSF4, TNIP1, VPS26C, XBP1,
ZNF451, ZNF783, ZNF79, ZNHIT2, ZNHIT3, ZNHIT6, ZSCAN12, ZSCAN16, ZYX

Gene set: CPC006 U937 6H-parthenolide-10.0
